LJP006 HME1 24H-sorafenib-1.11
Homo sapiens, Enrichr library LINCS L1000 Chem Pert

Set type: genes differentially expressed after treatment with a drug or compound
Resource: https://clue.io/

Up-regulated or higher (78):
- AARS1 (alanyl-tRNA synthetase 1)
- AMFR (autocrine motility factor receptor)
- AMPD3 (adenosine monophosphate deaminase 3)
- ANK2 (ankyrin 2)
- ANXA3 (annexin A3)
- ASNS (asparagine synthetase (glutamine-hydrolyzing))
- ATP1B1 (ATPase Na+/K+ transporting subunit beta 1)
- C6orf62 (chromosome 6 open reading frame 62)
- CAMP (cathelicidin antimicrobial peptide)
- CD74 (CD74 molecule)
- CDH1 (cadherin 1)
- CHAC1 (ChaC glutathione specific gamma-glutamylcyclotransferase 1)
- CTH (cystathionine gamma-lyase)
- CXCL2 (C-X-C motif chemokine ligand 2)
- DEFA4 (defensin alpha 4)
- DENND2D (DENN domain containing 2D)
- EGFR (epidermal growth factor receptor)
- EIF4EBP1 (eukaryotic translation initiation factor 4E binding protein 1)
- FXYD2 (FXYD domain containing ion transport regulator 2)
- FYN (FYN proto-oncogene, Src family tyrosine kinase)
- GADD45A (growth arrest and DNA damage inducible alpha)
- GARS1 (glycyl-tRNA synthetase 1)
- GDF15 (growth differentiation factor 15)
- GJA1 (gap junction protein alpha 1)
- GPM6B (glycoprotein M6B)
- GPR137B (G protein-coupled receptor 137B)
- HLA-DRB1 (major histocompatibility complex, class II, DR beta 1)
- HOXA10 (homeobox A10)
- HOXA11 (homeobox A11)
- IARS1 (isoleucyl-tRNA synthetase 1)
- IGF2BP3 (insulin like growth factor 2 mRNA binding protein 3)
- IGHM (immunoglobulin heavy constant mu)
- IGKC (immunoglobulin kappa constant)
- IGLL1 (immunoglobulin lambda like polypeptide 1)
- IGLL3P (immunoglobulin lambda like polypeptide 3, pseudogene)
- JAG1 (jagged canonical Notch ligand 1)
- KLHL21 (kelch like family member 21)
- LARP6 (La ribonucleoprotein 6, translational regulator)
- LMO4 (LIM domain only 4)
- METRN (meteorin, glial cell differentiation regulator)
- MID1IP1 (MID1 interacting protein 1)
- MINK1 (misshapen like kinase 1)
- MMP9 (matrix metallopeptidase 9)
- MTHFD2 (methylenetetrahydrofolate dehydrogenase (NADP+ dependent) 2, methenyltetrahydrofolate cyclohydrolase)
- NFATC3 (nuclear factor of activated T cells 3)
- NIBAN1 (niban apoptosis regulator 1)
- OPTN (optineurin)
- PCK2 (phosphoenolpyruvate carboxykinase 2, mitochondrial)
- PHGDH (phosphoglycerate dehydrogenase)
- PLEKHA5 (pleckstrin homology domain containing A5)
- PLPP3 (phospholipid phosphatase 3)
- PMAIP1 (phorbol-12-myristate-13-acetate-induced protein 1)
- PROM1 (prominin 1)
- PSAT1 (phosphoserine aminotransferase 1)
- PSPH (phosphoserine phosphatase)
- PYCR1 (pyrroline-5-carboxylate reductase 1)
- QPRT (quinolinate phosphoribosyltransferase)
- RAB11FIP1 (RAB11 family interacting protein 1)
- SARS1 (seryl-tRNA synthetase 1)
- SHANK2 (SH3 and multiple ankyrin repeat domains 2)
- SHMT2 (serine hydroxymethyltransferase 2)
- SLC1A4 (solute carrier family 1 member 4)
- SLC7A1 (solute carrier family 7 member 1)
- SLC7A11 (solute carrier family 7 member 11)
- SMURF2 (SMAD specific E3 ubiquitin protein ligase 2)
- SPINK2 (serine peptidase inhibitor Kazal type 2)
- SRPK2 (SRSF protein kinase 2)
- SST (somatostatin)
- SULT1C2 (sulfotransferase family 1C member 2)
- TARS1 (threonyl-tRNA synthetase 1)
- TRAC (T cell receptor alpha constant)
- TRIB3 (tribbles pseudokinase 3)
- TUBB2A (tubulin beta 2A class IIa)
- TUBB6 (tubulin beta 6 class V)
- UPP1 (uridine phosphorylase 1)
- WARS1 (tryptophanyl-tRNA synthetase 1)
- YARS1 (tyrosyl-tRNA synthetase 1)
- ZNF589 (zinc finger protein 589)

Down-regulated or lower (69):
- LRP4 (LDL receptor related protein 4)
- STK32B (serine/threonine kinase 32B)
- PLOD2 (procollagen-lysine,2-oxoglutarate 5-dioxygenase 2)
- RPL38 (ribosomal protein L38)
- ADI1 (acireductone dioxygenase 1)
- CLU (clusterin)
- EMP2 (epithelial membrane protein 2)
- ACD (ACD shelterin complex subunit and telomerase recruitment factor)
- PDGFC (platelet derived growth factor C)
- SLC39A8 (solute carrier family 39 member 8)
- SCGB2A2 (secretoglobin family 2A member 2)
- PRAME (PRAME nuclear receptor transcriptional regulator)
- AXL (AXL receptor tyrosine kinase)
- TM4SF1 (transmembrane 4 L six family member 1)
- SLC26A2 (solute carrier family 26 member 2)
- EAPP (E2F associated phosphoprotein)
- NNMT (nicotinamide N-methyltransferase)
- RPL27A (ribosomal protein L27a)
- RPS11 (ribosomal protein S11)
- FAM13A (family with sequence similarity 13 member A)
- AUTS2 (activator of transcription and developmental regulator AUTS2)
- HEATR1 (HEAT repeat containing 1)
- TXN (thioredoxin)
- TSPAN13 (tetraspanin 13)
- LXN (latexin)
- LSM5 (LSM5 homolog, U6 small nuclear RNA and mRNA degradation associated)
- SYNM (synemin)
- AMIGO2 (adhesion molecule with Ig like domain 2)
- COL1A1 (collagen type I alpha 1 chain)
- POSTN (periostin)
- MYO5C (myosin VC)
- SEZ6L (seizure related 6 homolog like)
- UBE2S (ubiquitin conjugating enzyme E2 S)
- CDH3 (cadherin 3)
- COL3A1 (collagen type III alpha 1 chain)
- CP (ceruloplasmin)
- LDOC1 (LDOC1 regulator of NFKB signaling)
- EGR1 (early growth response 1)
- GABRE (gamma-aminobutyric acid type A receptor subunit epsilon)
- EFEMP1 (EGF-like fibulin extracellular matrix protein 1)
- MMP1 (matrix metallopeptidase 1)
- SLC1A1 (solute carrier family 1 member 1)
- SPOCK1 (SPARC (osteonectin), cwcv and kazal like domains proteoglycan 1)
- TFPI (tissue factor pathway inhibitor)
- RARRES1 (retinoic acid receptor responder 1)
- NFIB (nuclear factor I B)
- NRN1 (neuritin 1)
- MET (MET proto-oncogene, receptor tyrosine kinase)
- TOR1A (torsin family 1 member A)
- CYP4B1 (cytochrome P450 family 4 subfamily B member 1)
- PAK6 (p21 (RAC1) activated kinase 6)
- ZMIZ1 (zinc finger MIZ-type containing 1)
- BCL6 (BCL6 transcription repressor)
- SLC22A4 (solute carrier family 22 member 4)
- COL6A3 (collagen type VI alpha 3 chain)
- KRT13 (keratin 13)
- COL1A2 (collagen type I alpha 2 chain)
- RPL37A (ribosomal protein L37a)
- CDH2 (cadherin 2)
- S100A8 (S100 calcium binding protein A8)
- TIPARP (TCDD inducible poly(ADP-ribose) polymerase)
- HES1 (hes family bHLH transcription factor 1)
- GNG11 (G protein subunit gamma 11)
- KRT15 (keratin 15)
- TMT1A (thiol methyltransferase 1A)
- IGFBP6 (insulin like growth factor binding protein 6)
- MCOLN1 (mucolipin TRP cation channel 1)
- SNRPE (small nuclear ribonucleoprotein polypeptide E)
- GREM1 (gremlin 1, DAN family BMP antagonist)
